LJP009 MCF7 24H-GDC-0879-0.12
Homo sapiens, Enrichr library LINCS L1000 Chem Pert

Set type: genes differentially expressed after treatment with a drug or compound
Resource: https://clue.io/

Up-regulated or higher (31):
- MT1HL1 (metallothionein 1H like 1)
- KRT16 (keratin 16)
- IFITM1 (interferon induced transmembrane protein 1)
- IL1R2 (interleukin 1 receptor type 2)
- MAFF (MAF bZIP transcription factor F)
- MT1X (metallothionein 1X)
- MT2A (metallothionein 2A)
- MAGEA6 (MAGE family member A6)
- MAGEA3 (MAGE family member A3)
- PDE2A (phosphodiesterase 2A)
- FABP4 (fatty acid binding protein 4)
- KRT23 (keratin 23)
- FAIM (Fas apoptotic inhibitory molecule)
- CLTB (clathrin light chain B)
- GPX3 (glutathione peroxidase 3)
- GSTT1 (glutathione S-transferase theta 1)
- RCAN1 (regulator of calcineurin 1)
- NEBL (nebulette)
- DSP (desmoplakin)
- MT1F (metallothionein 1F)
- ISG20 (interferon stimulated exonuclease gene 20)
- ALDH1A3 (aldehyde dehydrogenase 1 family member A3)
- S100P (S100 calcium binding protein P)
- FOSL1 (FOS like 1, AP-1 transcription factor subunit)
- CLIC3 (CLIC family member 3)
- PRR7 (proline rich 7, synaptic)
- CFDP1 (chromatin remodeling protein CFDP1)
- SMAD3 (SMAD family member 3)
- SLC1A1 (solute carrier family 1 member 1)
- TACC2 (transforming acidic coiled-coil containing protein 2)
- MT1H (metallothionein 1H)

Down-regulated or lower (39):
- SCD (stearoyl-CoA desaturase)
- CADM1 (cell adhesion molecule 1)
- IGFBP2 (insulin like growth factor binding protein 2)
- SFTPA2 (surfactant protein A2)
- PKD2 (polycystin 2, transient receptor potential cation channel)
- AMIGO2 (adhesion molecule with Ig like domain 2)
- CST3 (cystatin C)
- BAZ2B (bromodomain adjacent to zinc finger domain 2B)
- WFDC2 (WAP four-disulfide core domain 2)
- NUPR1 (nuclear protein 1, transcriptional regulator)
- AUTS2 (activator of transcription and developmental regulator AUTS2)
- FRY (FRY microtubule binding protein)
- IL1R1 (interleukin 1 receptor type 1)
- CPB1 (carboxypeptidase B1)
- SFRP4 (secreted frizzled related protein 4)
- GPNMB (glycoprotein nmb)
- MYO6 (myosin VI)
- SOCS2 (suppressor of cytokine signaling 2)
- IFI44L (interferon induced protein 44 like)
- LGALS3 (galectin 3)
- SLC25A14 (solute carrier family 25 member 14)
- HAT1 (histone acetyltransferase 1)
- EPS8 (EGFR pathway substrate 8, signaling adaptor)
- SFTPB (surfactant protein B)
- CPA3 (carboxypeptidase A3)
- HEBP1 (heme binding protein 1)
- REG1A (regenerating family member 1 alpha)
- SC5D (sterol-C5-desaturase)
- ALDH1A1 (aldehyde dehydrogenase 1 family member A1)
- EMX2 (empty spiracles homeobox 2)
- PTK2 (protein tyrosine kinase 2)
- SPARC (secreted protein acidic and cysteine rich)
- NOTCH3 (notch receptor 3)
- MGP (matrix Gla protein)
- PHKA1 (phosphorylase kinase regulatory subunit alpha 1)
- TNFSF10 (TNF superfamily member 10)
- TFPI2 (tissue factor pathway inhibitor 2)
- RASSF2 (Ras association domain family member 2)
- PLCB1 (phospholipase C beta 1)
